# VN1R4 knockdown 96h A549

Organism: Homo sapiens
Source: Enrichr library L1000 Kinase and GPCR Perturbations
Set type: genes differentially expressed after knockdown, knockout, mutation or overexpression of the named gene
Resource: https://clue.io/

Up-regulated or higher (300):
ACTMAP, ACTN3, ADAM18, ADAMDEC1, ADAMTS20, ADCY10, ADCYAP1R1, ADORA2B, AFF2, AHCYL1, AIM2, ALMS1, ALOX15, AMN, ANKFY1, ANKRD34C, AOC4P, AP4E1, APBB1IP, ARSD, ASB4, ASMTL-AS1, AVPR1B, BAG6, BBS7,
BCO1, BSG, BTC, BZW2, C1orf54, C3orf36, C5AR2, CA5A, CACNA1E, CAMTA2, CBR1, CCDC71, CD68, CDADC1, CDH7, CDHR2, CEBPE, CEP131, CEP152, CFAP44, CFAP70, CIC, CLDN15, CNGB3, CNOT4,
COA4, CRELD1, CRYBB1, CSN2, CSNK1D, CSNK1G1, CTNNB1, DIP2A, DKFZP547G183, DLEC1, DMPK, DNAI1, DOC2A, DPF2, DRC11, DRD1, DRICH1, DSTNP2, DTX2, DYNC2I1, EEF2KMT, EFCAB6, EGFL7, EHMT2, EML2,
ERC2-IT1, ETV2, F2RL2, FCAR, FGF2, FGF22, FLJ11292, FLJ20712, FLOT2, FOLR3, FOXB1, FOXK2, FRMPD4, FSTL4, FTO, FZD8, GABRA6, GALR1, GAPDH, GFI1, GFRA1, GH2, GNAO1, GPR162, GPR45,
GPR6, GPR75, GPR85, GPX5, GRIA3, GRM1, H1-5, H2AC15, H2BC3, H3C6, H4C1, H4C13, HAP1, HDC, HEXA-AS1, HNRNPC, HOXA11, HOXB8, HRH4, HYAL4, HYDIN, HYI, IDUA, IL15RA, IRGC,
KDM8, KIR3DX1, KLF17P1, KRT32, KRTAP1-1, LAMA1, LARP7, LATS1, LCOR, LEPROTL1, LFNG, LHB, LIM2, LOC100130331, LOC100294145, LOC647070, LPCAT4, LRCH1, LRP12, LRRC19, MAD1L1, MAG, MAGEB3, MAML3, MAP1S,
MAPK11, MAPK4, MAPRE3, MATN1, MAX, MIR9-1HG, MLNR, MMS19, MOGAT2, MS4A5, MSH4, MSI1, MTMR12, MTNR1B, MTRF1L, MYO15A, NAP1L2, NBEA, NDUFA5, NDUFB8, NF2, NHERF4, NOVA1, NOX3, NPEPL1,
NPY2R, NPY4R, NR2E1, NRSN2, NSUN7, ONECUT1, OR2H2, OR3A1, OR6A2, OR7C1, PAFAH1B2, PCDH11X, PCDH11Y, PDE12, PEX16, PEX5L, PIN1P1, PLAAT2, PLEK, PLXNB1, PNMT, POLR2J2, POT1, PPIAL4A, PPY2P,
PRDM10, PRMT8, PSG6, PSMA6, QTGAL, RAB33A, RAB40C, RAC3, RAP1GAP, RBM12B-AS1, RBM26, RECQL5, RFPL1S, RFX2, RFX3, RGP1, RHOBTB2, RIBC2, RNF32, RPA4, RPL26, RPL28, RPL29, RPL3, RPS10,
RPS15, RPS2P45, RPS3A, RPS6, RYR3, S1PR5, SCIN, SEC14L4, SGTA, SH3BGR, SH3TC1, SHANK2, SIGLEC8, SIRT5, SLC25A30, SLC2A4, SLC4A5, SLC52A1, SLC6A16, SLC6A9, SLCO1B1, SMIM2, SNX5, SOX1, SOX17,
SOX30, SPACA1, SPAG11A, SPAG8, SPATA31C2, SSH3, SSUH2, STRN, SUN1, SYNM, TAF7, TAFAZZIN, TAPT1, TAS2R14, TBX6, TEKT2, TGFB2, TIAM2, TKFC, TMEM120B, TMEM177, TNP2, TONSL, TRAM2, TRIM48,
TRPC7, TRPM4, TTLL1, TXNIP, UBQLN4, UNC13A, UPF1, USP36, VPS53, VSX1, WDR45B, YIPF4, ZBED4, ZC3H12A, ZFPL1, ZFYVE9, ZMAT5, ZNF205-AS1, ZNF221, ZNF287, ZNF471, ZNF493, ZNF721, ZSCAN2, ZXDB

Down-regulated or lower (300):
ABI2, ABLIM3, ADI1, AFG2B, ALKBH1, ANAPC2, ANK1, ANKRD26, ANTXR1, AOAH, AP5M1, API5, APTX, ARF6, ARHGEF11, ARMC8, ASF1B, AUNIP, BCL11B, BFSP1, BIRC5, BLMH, BRD1, BTK, C1orf159,
C1orf50, CACNG1, CASKIN2, CASP6, CAT, CBFB, CCSER2, CCZ1B, CD37, CD84, CDC25A, CDC37L1, CDCA8, CDK5RAP2, CELSR3, CENPE, CHAF1B, CHST3, CIAPIN1, CIZ1, CLCNKB, CLUL1, CNOT2, CNTN6, CPS1-IT1,
CST8, CTRC, CTRL, CTSL, CYP20A1, CYP4A22, CYREN, CYTH1, DBN1, DCAF15, DDX60, DHX58, DKFZP586I1420, DNAJC16, DNAJC9, DNASE1L1, DOCK2, DTNB, DUS1L, DVL3, DYNC1LI2, EAF2, EBP, EDAR, EDEM3,
EDN2, EEF1AKMT2, EFS, EIF5B, ELAVL2, EMP2, ENG, ERBB3, ESRP2, ETV6, F12, FAM66D, FANCC, FBXL2, FEN1, FRMD4A, FURIN, FXYD7, FZD7, G6PD, GABPA, GBA1LP, GHR, GINS3, GLG1,
GMEB1, GON4L, GPATCH8, GPN3, GRAMD4, GRK3, GRTP1, GSTCD, HIPK1, HMCES, HMGN3, HOXA6, IBA57, IFT25, IGF2-AS, IKZF4, INAVA, INTS7, IRS4, ITGAE, ITSN2, KARS1, KCNK10, KDM4D, KIF24,
KIF2A, KLF5, KLHL28, KPNA3, LDB2, LEF1, LILRB2, LIMS2, LINC01711, LMO1, LOC254896, LOC390940, LUM, MAP2K6, MARCKSL1, MDH2, METTL13, MEX3D, MICU1, MINAR1, MPHOSPH10, MPP3, MTG1, MTHFD1, MTMR9,
NAE1, NAP1L4, NBR1, NCKAP1L, NCOA1, NDN, NDUFA2, NDUFAF7, NFATC2IP, NFX1, NOL9, NOX5, NPDC1, NPTXR, NT5DC2, NUDT13, NUP107, NUP133, OAS3, OGFOD1, OSBPL10, OXT, PACS2, PCBP3, PCF11,
PCYOX1, PDE11A, PDGFD, PFKM, PIK3R4, PIMREG, PLCB2, PLCG1, PLIN2, PLSCR1, POGLUT1, POLB, POM121, PRC1, PRR3, PSMB6, PSMC3IP, PSMD7, PTPN6, R3HDM1, RAB3GAP1, RABIF, RAD54L2, RAP1B, RBM4B,
RCAN1, RCE1, RFC5, RGS5, RHOT2, RNASE1, RNF115, RNF170, RNF34, ROS1, RPL24, RRM1, RXRG, S100A13, SAGE1, SART3, SASH3, SCARA3, SCLY, SCNN1G, SEMA4C, SETD4, SETD6, SH3BP1, SH3TC2,
SLC12A1, SLC13A1, SLC31A1, SLC35C1, SLC35E3, SLC35F5, SLC5A5, SLC68A1, SMAD4, SMARCAL1, SMG6, SNRNP25, SNTB2, SNX4, SPHK1, SPIB, SPOUT1, SPRING1, SPSB3, SREK1IP1, SSX3, STAT1, STAT2, STEEP1, STOML2,
STUB1, STYXL1, SUPT20H, SYDE1, SYNGR4, SYNJ2, SZT2, TBC1D13, TCL1A, TCL6, TEX261, THAP10, THOC1, TIMM22, TINF2, TMEM109, TMEM185B, TPI1, TRAFD1, TRAIP, TRAK2, TRIB3, TRIM14, TRIM25, TRIM33,
TROAP, TRPM3, TTBK2, TUBGCP3, TYMS, UBE2I, UBOX5, UCP2, UMOD, UMPS, UNC13B, UROD, WDR55, WFS1, XAF1, YIPF1, ZBTB14, ZDHHC6, ZFHX2, ZNF107, ZNF142, ZNF155, ZNF358, ZNF813, ZWINT
